# CPC019 MCF7 6H-BRD-K84106030-10.0

Organism: Homo sapiens
Source: Enrichr library LINCS L1000 Chem Pert
Set type: genes differentially expressed after treatment with a drug or compound
Resource: https://clue.io/

Up-regulated or higher (61):
- AAK1 (AP2 associated kinase 1)
- ADAMTS7 (ADAM metallopeptidase with thrombospondin type 1 motif 7)
- ADCY2 (adenylate cyclase 2)
- ADH5 (alcohol dehydrogenase 5 (class III), chi polypeptide)
- ARHGDIA (Rho GDP dissociation inhibitor alpha)
- ASRGL1 (asparaginase and isoaspartyl peptidase 1)
- ATN1 (atrophin 1)
- ATP6V0E1 (ATPase H+ transporting V0 subunit e1)
- C2CD5 (C2 calcium dependent domain containing 5)
- C5 (complement C5)
- CA14 (carbonic anhydrase 14)
- CAPRIN1 (cell cycle associated protein 1)
- CCL25 (C-C motif chemokine ligand 25)
- CD55 (CD55 molecule (Cromer blood group))
- CDH3 (cadherin 3)
- CEP104 (centrosomal protein 104)
- CEP76 (centrosomal protein 76)
- DNAH9 (dynein axonemal heavy chain 9)
- DNAJB4 (DnaJ heat shock protein family (Hsp40) member B4)
- DNTTIP2 (deoxynucleotidyltransferase terminal interacting protein 2)
- DPF2 (double PHD fingers 2)
- DRD2 (dopamine receptor D2)
- EHD1 (EH domain containing 1)
- EI24 (EI24 autophagy associated transmembrane protein)
- EIF1AX (eukaryotic translation initiation factor 1A X-linked)
- EIF4B (eukaryotic translation initiation factor 4B)
- ERBB3 (erb-b2 receptor tyrosine kinase 3)
- FUBP1 (far upstream element binding protein 1)
- GCLC (glutamate-cysteine ligase catalytic subunit)
- GOLGA2 (golgin A2)
- GRID2 (glutamate ionotropic receptor delta type subunit 2)
- HESX1 (HESX homeobox 1)
- ITGA4 (integrin subunit alpha 4)
- ITPK1 (inositol-tetrakisphosphate 1-kinase)
- KARS1 (lysyl-tRNA synthetase 1)
- KAZN (kazrin, periplakin interacting protein)
- KCNJ12 (potassium inwardly rectifying channel subfamily J member 12)
- MAPK1IP1L (mitogen-activated protein kinase 1 interacting protein 1 like)
- MAU2 (MAU2 sister chromatid cohesion factor)
- MELK (maternal embryonic leucine zipper kinase)
- MOG (myelin oligodendrocyte glycoprotein)
- NRXN2 (neurexin 2)
- NUBP2 (NUBP iron-sulfur cluster assembly factor 2, cytosolic)
- P2RY13 (purinergic receptor P2Y13)
- PGAM1 (phosphoglycerate mutase 1)
- PPP2R5D (protein phosphatase 2 regulatory subunit B'delta)
- PRPF18 (pre-mRNA processing factor 18)
- PTPRC (protein tyrosine phosphatase receptor type C)
- PYGL (glycogen phosphorylase L)
- RB1 (RB transcriptional corepressor 1)
- RPP38 (ribonuclease P/MRP subunit p38)
- RPS6KB1 (ribosomal protein S6 kinase B1)
- SLC27A3 (solute carrier family 27 member 3)
- TGFB3 (transforming growth factor beta 3)
- TRPM3 (transient receptor potential cation channel subfamily M member 3)
- UCP3 (uncoupling protein 3)
- WASHC3 (WASH complex subunit 3)
- ZNF768 (zinc finger protein 768)
- ZNF821 (zinc finger protein 821)
- ZNF83 (zinc finger protein 83)
- ZWINT (ZW10 interacting kinetochore protein)

Down-regulated or lower (47):
- CREM (cAMP responsive element modulator)
- BMP7 (bone morphogenetic protein 7)
- LCOR (ligand dependent nuclear receptor corepressor)
- ABCF3 (ATP binding cassette subfamily F member 3)
- ASF1A (anti-silencing function 1A histone chaperone)
- RPAIN (RPA interacting protein)
- DIAPH2-AS1 (DIAPH2 antisense RNA 1)
- APOOL (apolipoprotein O like)
- KANSL1L (KAT8 regulatory NSL complex subunit 1 like)
- ANAPC5 (anaphase promoting complex subunit 5)
- IDE (insulin degrading enzyme)
- CTDSP1 (CTD small phosphatase 1)
- ABHD2 (abhydrolase domain containing 2, acylglycerol lipase)
- VIPAS39 (VPS33B interacting protein, apical-basolateral polarity regulator, spe-39 homolog)
- CSN2 (casein beta)
- CEP97 (centrosomal protein 97)
- CDK10 (cyclin dependent kinase 10)
- WASF3 (WASP family member 3)
- BCLAF1 (BCL2 associated transcription factor 1)
- AP1M2 (adaptor related protein complex 1 subunit mu 2)
- WIPF2 (WAS/WASL interacting protein family member 2)
- GPLD1 (glycosylphosphatidylinositol specific phospholipase D1)
- KNOP1 (lysine rich nucleolar protein 1)
- NCR3 (natural cytotoxicity triggering receptor 3)
- BEX4 (brain expressed X-linked 4)
- CLEC1B (C-type lectin domain family 1 member B)
- COPS8 (COP9 signalosome subunit 8)
- KLF3-AS1 (KLF3 antisense RNA 1)
- TIMM17B (translocase of inner mitochondrial membrane 17B)
- ALDOA (aldolase, fructose-bisphosphate A)
- ECEL1 (endothelin converting enzyme like 1)
- ACTB (actin beta)
- GP9 (glycoprotein IX platelet)
- NR4A3 (nuclear receptor subfamily 4 group A member 3)
- ADRA1A (adrenoceptor alpha 1A)
- CTDP1 (CTD phosphatase 1)
- ARHGAP25 (Rho GTPase activating protein 25)
- ADRB3 (adrenoceptor beta 3)
- LHX1 (LIM homeobox 1)
- DNPH1 (2'-deoxynucleoside 5'-phosphate N-hydrolase 1)
- ISL1 (ISL LIM homeobox 1)
- PCMT1 (protein-L-isoaspartate (D-aspartate) O-methyltransferase)
- CCDC81 (coiled-coil domain containing 81)
- EIF4A1 (eukaryotic translation initiation factor 4A1)
- RASGRF1 (Ras protein specific guanine nucleotide releasing factor 1)
- GATA3 (GATA binding protein 3)
- C2orf68 (chromosome 2 open reading frame 68)
